Set: LJP007 HT29 24H-idelalisib-0.12
Species: Homo sapiens
Database: Enrichr library LINCS L1000 Chem Pert
Set type: genes differentially expressed after treatment with a drug or compound
Resource: https://clue.io/

Up-regulated or higher (29):
- C4BPA (complement component 4 binding protein alpha)
- ZNF586 (zinc finger protein 586)
- SIDT2 (SID1 transmembrane family member 2)
- DDX17 (DEAD-box helicase 17)
- PLAC8 (placenta associated 8)
- NUP98 (nucleoporin 98 and 96 precursor)
- MCL1 (MCL1 apoptosis regulator, BCL2 family member)
- VAMP8 (vesicle associated membrane protein 8)
- SLPI (secretory leukocyte peptidase inhibitor)
- ELF3 (E74 like ETS transcription factor 3)
- SLC11A2 (solute carrier family 11 member 2)
- PTCH1 (patched 1)
- TCN1 (transcobalamin 1)
- ANK3 (ankyrin 3)
- ZNF329 (zinc finger protein 329)
- TNFSF10 (TNF superfamily member 10)
- CDK6 (cyclin dependent kinase 6)
- POLR1D (RNA polymerase I and III subunit D)
- PTX3 (pentraxin 3)
- SCD5 (stearoyl-CoA desaturase 5)
- MINDY1 (MINDY lysine 48 deubiquitinase 1)
- PGC (progastricsin)
- F2RL1 (F2R like trypsin receptor 1)
- SERPINA1 (serpin family A member 1)
- DAPK1 (death associated protein kinase 1)
- E2F2 (E2F transcription factor 2)
- PENK (proenkephalin)
- FOLR1 (folate receptor alpha)
- RGS1 (regulator of G protein signaling 1)

Down-regulated or lower (52):
- CPE (carboxypeptidase E)
- DNAJB6 (DnaJ heat shock protein family (Hsp40) member B6)
- PPP1R16B (protein phosphatase 1 regulatory subunit 16B)
- DNMT3A (DNA methyltransferase 3 alpha)
- ECM1 (extracellular matrix protein 1)
- ZNF395 (zinc finger protein 395)
- HLA-DRB1 (major histocompatibility complex, class II, DR beta 1)
- CTSZ (cathepsin Z)
- CD24 (CD24 molecule)
- EFHD1 (EF-hand domain family member D1)
- PSMF1 (proteasome inhibitor subunit 1)
- PEG10 (paternally expressed 10)
- SMARCA1 (SNF2 related chromatin remodeling ATPase 1)
- ERAP2 (endoplasmic reticulum aminopeptidase 2)
- BAX (BCL2 associated X, apoptosis regulator)
- SERPINE2 (serpin family E member 2)
- EPAS1 (endothelial PAS domain protein 1)
- HLA-DQA1 (major histocompatibility complex, class II, DQ alpha 1)
- HLA-DRA (major histocompatibility complex, class II, DR alpha)
- MEF2C (myocyte enhancer factor 2C)
- ADIRF (adipogenesis regulatory factor)
- TIMP2 (TIMP metallopeptidase inhibitor 2)
- PRKAR2B (protein kinase cAMP-dependent type II regulatory subunit beta)
- EHD3 (EH domain containing 3)
- CRABP1 (cellular retinoic acid binding protein 1)
- CD74 (CD74 molecule)
- PLAU (plasminogen activator, urokinase)
- GPNMB (glycoprotein nmb)
- MYBL1 (MYB proto-oncogene like 1)
- ACTA2 (actin alpha 2, smooth muscle)
- SPRED2 (sprouty related EVH1 domain containing 2)
- IPO13 (importin 13)
- COL15A1 (collagen type XV alpha 1 chain)
- HLA-DPA1 (major histocompatibility complex, class II, DP alpha 1)
- IGFBP5 (insulin like growth factor binding protein 5)
- CD99 (CD99 molecule (Xg blood group))
- CREB3L2 (cAMP responsive element binding protein 3 like 2)
- S100A8 (S100 calcium binding protein A8)
- SPRR3 (small proline rich protein 3)
- TCF4 (transcription factor 4)
- IGL (immunoglobulin lambda locus)
- HPRT1 (hypoxanthine phosphoribosyltransferase 1)
- RAB31 (RAB31, member RAS oncogene family)
- PDE2A (phosphodiesterase 2A)
- SGCE (sarcoglycan epsilon)
- CSRP2 (cysteine and glycine rich protein 2)
- LAPTM5 (lysosomal protein transmembrane 5)
- VSNL1 (visinin like 1)
- G6PD (glucose-6-phosphate dehydrogenase)
- IGFBP7 (insulin like growth factor binding protein 7)
- CNN3 (calponin 3)
- NQO1 (NAD(P)H quinone dehydrogenase 1)
